# RRAS2

Organism: Homo sapiens
Source: Harmonizome dataset CM4AI KOLF21J CRISPRi Gene Perturbation Atlas
Set type: gene perturbation
Association: gene-gene perturbation associations by differential expression of gene A following perturbation of gene B
Measurement: gene expression by RNA-seq

related RAS viral (r-ras) oncogene homolog 2. This gene encodes a member of the R-Ras subfamily of Ras-like small GTPases. The encoded protein associates with the plasma membrane and may function as a signal transducer. This protein may play an important role in activating signal transduction pathways that control cell proliferation. Mutations in this gene are associated with the growth of certain tumors. Pseudogenes of this gene are found on chromosomes 1 and 2. Alternate splicing results in multiple transcript variants. [provided by RefSeq, Apr 2010] (NCBI Entrez Gene Database, 22800)

Increased expression (252):
IL31RA, LURAP1L, SOX1, RASL10A, CEMP1, FAM180A, SCGN, CTRL, ADGRE3, PTX3, OR52A5, PLIN1, PLIN4, TMPRSS11F, PIGZ, WNT11, TRIM63, PCDHB11, PRB4, POMC, CCIN, PCDHA8, PCDHA5, ZNF99, ARHGDIB,
TAS2R5, NTRK1, RSPH6A, ZFP57, PDIA2, RSPO3, GYPB, HCRTR2, SERPINA11, C9orf152, MS4A18, SERPINF2, KCNE4, CRH, TRIM40, MAGED4, SPINK13, C6orf58, PAX7, MGAM2, CELA3A, CELA3B, OR2B6, PGBDF, DRICH1,
ZBTB42, CLEC19A, OR10A4, SLC25A41, KCNJ1, PDE7B, LRRC61, LOC107986837, MPIG6B, GK3, LHFPL6, NIBAN3, GON7, MACROH2A2, SPATS1, GBP4, TRPC1, CXCL13, SPI1, PKD2L1, CHCT1, CLEC20A, SPMIP11, SPMIP10, OR56B2,
LY6S, SMIM32, DUT-AS1, LINC02268, SPMIP8, H3C13, H4C12, LHFPL7, ACP4, SMLR1, OR6F1, RSPH4A, PHTF2, FRK, FGFBP2, NCLN, IL7R, PCK1, CLDN22, ESR1, TFEB, ZIC4, CXCL14, AMHR2, NPIPB8,
LGSN, LMNTD1, IFIT1B, SAG, FCMR, LY6H, ABCA8, GATA3, TRPA1, CLEC6A, LTF, DLK1, IL16, CD79A, LRRC63, NBPF8, PF4, GLOD5, CYP1A1, LRRIQ3, CAMK2A, GOLGA6A, ADAM7, F2RL2, HKDC1,
TAF7L, CCDC27, ANKRD61, RETNLB, ADORA3, NGB, FBXO39, ZNF365, IL17REL, GAL3ST4, CTF1, TMEM132D, CNPY1, TMEM161B, EHF, UBQLNL, FAM209A, C2CD4B, BCL2L15, C1orf105, PHGR1, KCNA2, PCDHAC1, MEPE, LMX1A,
CXorf58, SFTA2, GOLGA8N, OR52N5, PGR, INSM1, B4GALNT1, PCDHGA7, BAHCC1, FOXE1, CCL17, DNTT, CATIP, EGR2, UTS2B, PTPN20, SLC4A1, TG, FOXS1, PLA2G4D, AGBL4, DAND5, ASCL2, SLITRK1, VSX1,
GH1, AQP1, GCM1, AHSG, CLCNKB, ARGFX, RIOK3, KCNK15, SLC38A10, TGM4, TMPRSS13, EIF3CL, GPD1, CARD9, AIRE, RASSF3, PRDM13, TRPC5OS, TOPAZ1, PDCD1, ZMYND12, SPRN, FGF6, TMIGD2, CCDC83,
AK8, TMEM52B, TYRO3, WFDC11, SETMAR, ABCB7, SDF2, PPP1R9A, PARVB, CCNB2, FBXL20, APOLD1, PTPN7, VWC2L, DCAF6, ASXL2, SRPRA, FAM120A, YWHAG, LIMK1, TLR3, HES4, ZBTB11, TTLL10, RAB3IL1,
FBXW10, EMC2, NT5DC2, RPL13A, ATP2B1, PKN2, CHRDL1, TSPAN13, TARBP1, MYLIP, NNT, TOR3A, CKMT2, KIF27, TAGLN2, RNF126, TMEM168, PEX7, POP4, XKR6, ZNF70, WDR1, ZDHHC9, PROSER2, P3H2,
ZNF521, TNFRSF21

Decreased expression (109):
HCST ARL16 ME1 APBA1 TMEM218 SUMF2 MRLN PIK3IP1 IRF4 SHISA7 CYP2C18 F11 LGALS4 TTLL2 PANO1 RPL22L1 GPRASP1 PXK ECHDC1 UROS ZNF404 OPRL1 TMEM45B PKP1 LSM1
CERCAM FUT3 CRB1 XDH NIPAL4 S100A2 CBX6 PTK2B LGALS14 SPACDR IGIP NAT1 GPR150 RASA4 TM4SF19 SKA2 ADAM12 ADAM11 H3C3 ANAPC2 LYPD5 SHE GABRR1 RPH3AL F5
CRHR1 FASTKD2 RASGRP3 YPEL3 RAG2 ATP5PB EMILIN1 SFRP5 ABCB1 SIDT1 H3C10 LSM10 RRAS2 PRPF6 STX8 HNRNPA0 TTLL1 TMEM38A SAMHD1 ITPR2 EXOC3 POLR3K GFY ITGB3BP SAMD4A
APBB1 UBB SNX8 PSMD1 DGAT1 EPPK1 HMOX1 CLDND1 METAP1 DLG5 ANKDD1A ADORA1 SPMIP2 HS3ST3A1 OCIAD2 ANKRD35 GORASP1 VASH1 HIPK2 LARGE2 MLPH DOP1A SLC12A8 ZBTB10 SHKBP1
FZD4 DLEC1 PGBD4 OAS3 GOLGA6C B3GALT2 P2RY11 MAGOH MUC12
